Organism: Homo sapiens
Source: Enrichr library LINCS L1000 CRISPR KO Consensus Sigs
Set type: genes differentially expressed after knockdown, knockout, mutation or overexpression of the named gene
Resource: https://maayanlab.cloud/sigcom-lincs/#/Download

Up-regulated or higher (244):
GJA1, CD151, GAB2, LPAR6, CFB, KCTD12, F2RL1, NPY1R, MXRA7, KRT6B, GPR171, MYL12B, OSBPL9, FN1, COL5A2, OASL, KRT1, RIC8A, FKBP11, SAMSN1, FGB, RGS4, KLF6, EIF1AY, THBS2,
HSPA1A, TAX1BP3, RRAS2, POSTN, TFPI, ATP6V1H, CARMIL1, ANXA1, RGS5, TRIM5, CD58, SCEL, PRKAA1, MCL1, RNF167, TNFSF10, TMEM41B, SST, POLD4, C1RL, ASS1, KRT16, JUP, ZNF277, SIRT3,
IFIT3, MMD, DUSP6, MT1E, CYP1A1, ABCA8, IFI27, S100A10, MT1X, TOX, MT1G, PRSS23, CD93, PECR, SPON1, NRIP3, PCLAF, PLAUR, FABP5, RPS4Y1, LY96, CLEC2B, CXCL10, NDUFV2, XCL1,
IFITM1, POLR2L, OTULINL, TMEM59, ADD3, BPGM, PPA1, GIMAP4, SERPINH1, RBMS1, TRAM1, WIPI1, ALOX5AP, TM4SF1, DNAJB1, PDGFD, PNMA2, SPRR1A, LCN2, PI3, GABARAPL1, RBP1, TIPARP, GOLT1B, MT1M,
ETHE1, MT1H, CCN1, VAMP5, CMAS, TMEM140, PRDX6, PCNA, PLAAT3, CXCL14, CRK, MYOF, SDC4, CRYAB, CLDN10, GNLY, GPR65, SERPINB9, IL32, ETS1, NAMPT, FSTL1, SAT1, CA2, TYMS,
YES1, SPATS2L, LBH, CTSV, SKAP2, ZSCAN18, NFKBIA, SPR, IRF4, SLPI, ATF3, FCGR2A, REEP5, PSMA1, HTATIP2, CP, KRT17, TRIP6, TACSTD2, INHBB, TNNT1, ATP6V1C1, PLS3, LIMS1, CX3CR1,
LYPD1, PDCD10, RGS16, LGALS3BP, SLC12A8, KLK10, LAPTM4B, INHBA, PMAIP1, MAFB, SLC16A1, EFNA1, PDZK1IP1, LRRC17, SLA, C3, PLBD1, TFPI2, CA12, PLK2, KRT14, SCNN1A, SLC2A3, FOLR1, C3AR1,
ZNF195, IL2RB, CDH6, TPST2, RBM47, PDLIM1, SYNGR3, EVI2A, MT1F, SPRR2B, LAMA2, PRKCH, DEFB1, MAN2A1, GLUL, EIF4A3, TALDO1, EIF5B, SAMD9, CFI, GRAMD2B, CHMP1B, CD81, SERPINB2, HSPA6,
KRT18, C1QA, RNASE1, MT1HL1, DNAJB9, IFITM2, C1S, SPRR1B, ARAP2, PGGHG, BIRC3, SNX10, KLK5, MALL, MXRA5, HBP1, BBOX1, CCL4, TAF10, LEPROT, UCHL1, EMP1, GIMAP6, DNAJA3, NNMT,
LDHA, AREG, PFKFB3, PLAAT4, RTP4, KLK7, ANXA3, ZBED2, CD14, PTX3, HSP90AA1, GADD45A, RIDA, MYH10, SERPINB1, PTK2, CHPT1, TSC22D1, JPT1

Down-regulated or lower (247):
ERBB2 RBM8A AGR2 PCP4 PATZ1 RNASE3 NEK2 DTL PRL NR2F1 GNA14 PRKACB SRC ATP2C2 WFDC1 GPRASP1 FABP6 PLXNB2 SH2B2 CD40 PPP3CB SAFB2 BMP7 AGPAT5 KCNN2
ORC1 PCLO AKR1C3 SMC1A TF SMARCB1 RNF43 PAX5 SLC37A4 LTF KANK1 TCEAL2 MSRA LUM ANGEL2 NFASC FHL1 TMC5 OLFM4 TPM2 PRDX2 PLA2G7 KCNMB1 STC1 BCLAF1
MMP12 SLC6A8 MAP7 GREM1 CIAPIN1 QPCT ACSL5 CHD1L TFF1 EIF3L RPL10 SSBP2 HOXA10 LTBP1 SPOCK1 ZBED1 TMEM123 DGKZ WNT5A REEP1 PRPF40A SUV39H1 CSTA TARDBP S100P
DIP2C SOX13 SORBS1 SEMA3C CDK13 INPP5A SORBS2 CDC42EP3 ZDHHC6 FZD10 G6PD SFRP1 DDX42 COL4A5 BPHL FADS2 RPRM GPC3 NDNF IDH2 MYH11 FXYD6 AGL SMAD1 USP7
PRC1 PACSIN3 SRSF6 HNRNPH3 MFHAS1 CAMP TMEM158 OLFM1 MLPH ARNT2 ATP5MC2 SRSF3 ALCAM ROCK2 SDC1 NOTCH2NLA MATN2 PPP1R3C UBA1 FADS1 ASB13 MEIS2 RPS6KC1 CRISP3 PLN
TNS3 CNR1 VPREB3 CIAO3 REG3A APOD TIMELESS GTSE1 TRAF5 CYFIP2 PIP5K1B PHYH DES TRAPPC12 CADPS2 GAPDH CHST2 BUB3 TNC CCL19 TBC1D9 TUG1 PRPF8 DEFA6 SLC47A1
POLDIP3 PLA2G4A CDH3 KRT81 PDZRN3 ALDOB SLC5A6 FOXM1 SLC24A3 IL33 SYNM PRPF3 KYNU ZNF721 TBX3 SAMM50 GPNMB AKT1 GLB1L2 NEFH DACH1 DEFA5 CNN1 NEBL EPHX1
TOP2B NTS GRIA2 CLSTN1 INSM1 MEIS1 CERK BCL11A FLNA STON1 C7 GPM6A NQO1 CHRDL1 LMOD1 CES1 PIR SYNE1 CXCL12 PAN2 MKKS GNG11 CRYM HS3ST1 LBR
EMP2 EEF1A2 FABP7 FGR COL4A6 ACTG2 KIAA0930 FHOD3 TOX3 LUC7L3 SLC25A6 S100A8 GOLGA8A EDRF1 MB COL9A2 SMTN GTPBP1 ALDH1A2 LGR5 OGDH FRY ROBO1 AP5M1 PRG2
AMMECR1 PDLIM3 ADARB1 CLGN TIA1 LYZ ACKR1 DEGS1 FASN HBB MAP3K5 ING3 PRUNE2 ZBTB18 RRAGD DMPK PRR7 ABCC5 RNASE2 TMSB15A PDLIM7 CXCR4

Gene set: TARBP1
